Organism: Homo sapiens
Source: Harmonizome dataset LINCS L1000 CMAP Chemical Perturbation Consensus Signatures
Set type: small molecule perturbation
Association: gene-small molecule associations by differential expression of gene following small molecule perturbation
Measurement: gene expression by L1000 assay

Increased expression (327):
PHKA1, CABIN1, PTPRK, MCHR1, SEMG1, LINC01278, DDX17, GLOD4, RFNG, PTPRF, SLC16A2, MINAR1, TCP10L3, UBE2G1, RPS6KA6, NCOR1, SEC14L1P1, TAS2R8, CTAGE11P, MAGIX, NONO, PTPN13, HNRNPH1, TMEM147-AS1, CD4,
LRRTM4, SPECC1L, TAT, KCNJ10, GPSM3, APOC1, SLC12A6, MID2, ADD2, LPAR2, USP27X, ERBIN, MMP27, ARNT2, GTF2H2B, FGF12, PTGES3, RARS2, RIC3, AFF4, NEK1, TULP2, DGKE, FAM234B, SCUBE3,
TPTE, COL19A1, AFAP1, HCN4, NEU3, HTRA1, CALML5, RASA1, ZNF471, ZNF492, ARHGAP25, HS3ST3B1, KIF13A, GGT1, TENM1, SDCBP, TCN2, HEXA-AS1, RBFOX2, RXRG, C22orf46P, HRH4, PPBPP2, COL6A3, GDF3,
ANKH, PTPRZ1, MTREX, B3GALT1, GABRA4, CRYBA1, FZD7, IFNA5, PCMTD2, PTPN7, RIN3, STC2, NPRL3, CETP, ZFP2, EFS, MSN, CDON, SORCS3, MGAM, REPS2, DOCK10, OPRPN, DPEP2, SLC36A1,
P2RX7, NAP1L2, PRMT8, SOX30, KRTAP2-4, PCDHB1, PGK1, SCN8A, TFAP2A, RFPL1, MRM3, MMP20, RIT2, CD59, RYR3, TAS2R3, ZNF204P, ITGB1, KRTAP9-9, NLRP1, CSAD, CFP, GS1-600G8.3, SPTLC3, AGFG2,
NUP214, ZNF675, DENND4A, TNP2, TUG1, PLEKHS1, CPSF7, PRPF3, ZNF674, AKR1D1, ADAMTS20, ATXN3L, WNT5B, GRID2, CYP2B6, ZNF208, LINC00474, TRIM45, CSF3R, OPRM1, EPHA5, LINC00115, H2BC5, RCVRN, AZGP1P1,
VPS50, SNX16, SLC22A4, ALDH3B2, POU2F3, ZKSCAN8, MED12, RGS17, SEMG2, ZNF235, CACNA1C, ABCC6, FCN2, EN1, PRPF8, ESRRG, EPHX2, UTF1, APOF, TCF7L1, SAGE1, PAN2, SIRPG, TOPORS, TSHR,
ZBTB3, GPX5, TLN1, ZNF214, TLL1, FKBP1A, DGCR8, IL17A, NPHP1, GRAMD1B, PON1, STARD5, PITPNB, SBSPON, KCNV2, DDX5, FBXL7, ATP1B2, SSX2IP, CD9, GIT2, ALDH8A1, CA5BP1, MCCC2, ST8SIA2,
SPARCL1, GYS2, P2RY4, CCDC82, ZNF571, CYP39A1, ZNF41, ATP8A2, H4C7, DCAF16, MZF1, WNT1, DMP1, LRRC8B, CELSR1, POLR3G, PTH2R, SYCE1L, CASD1, ZNF141, RPE65, TAF9, PWAR5, CD44, IRX4,
SNHG3, UFC1, MTMR7, PRR11, TAPT1, PKD1P1, CBX5, TRPC5, DCT, ZNF573, ZFP69B, DNAJA1, ZNF407, DPYS, CDY1, RGS4, MUC7, RIPOR2, CST5, EPB41L5, DIO1, KDM6B, SPMAP2, ZGPAT, MINPP1,
GABRB2, RREB1, IGFBP5, NUP62CL, KRT32, UBR2, PDC, BTBD18, USH2A, STC1, ERBB3, MCM3AP, RBM28, LRIG2, F8, TAF7L, PCBP2, GLRA1, ZNF74, SEMA3E, PDGFC, FAM169A, CYP26A1, CACNA2D1, CRYGA,
KRT81, GRIK3, NAIP, OR10C1, GRB10, ACKR5, C2CD3, FAM186A, HNRNPA2B1, IFNA2, MCF2L2, PDE12, USP10, HNRNPA3P1, MTMR8, ZSCAN9, SLC8A1, PHLDA1, SIGLEC1, VENTXP1, ATF7IP, PIP, DCLK1, CYP3A43, FOXF2,
ZNF614, MORF4L2, MAGEA11, SMR3B, SLC2A2, KCNA1, GNE, AQP3, ATAD5, KLF8, POLR3E, F12, ADARB1, IMMT, FGF4, HERC2P3, GTPBP10, BHMT, RO60, ERN1, COL1A2, ANKEF1, EDDM3B, PUM2, GABRR1,
EIF3L, SEC14L4

Decreased expression (328):
BTN2A3P, MAP1LC3C, MOSPD3, DSPP, PLLP, GIT1, TP53TG5, CYP2W1, HNF4A, IQCC, PEAK1, CORT, RDH8, TPPP, KCNQ1DN, ABCG4, KCNIP2, RBM17, MYO15A, KCNA10, PTGES2, CHRNA2, PTCRA, IHH, CHRNA10,
UBE2S, PLCH2, WNT2, TCAP, KANK3, ATP5MC1, GAMT, ZNF768, ALS2CL, ADCK2, APC2, SSNA1, CYTH3, MADCAM1, CNPY4, MYBPC3, APOBEC3F, EPN1, CSF3, IFT54, EXD3, INS, AGAP2, PAX2, NFKBIL1,
REM1, RNLS, POFUT1, PSMD13, LDHC, CCDC28B, TBX19, PCYT2, LAMC2, ASRGL1, ITGB3, IL22, OR10H1, NPR1, KCNK10, CLSTN3, BICDL1, MYL3, LSM7, GP1BB, TWF2, ISOC2, ITGA2B, F11R, CES1P1,
MPPE1, FGF17, PTGS1, PKLR, HRH2, FAM182A, OSGIN1, DKKL1, SLC12A4, OTULINL, PADI1, CCT7, KIF5A, CHRNG, CLDN3, BIN1, CAVIN2, CLBA1, PRKCZ, OLA1, B3GNT4, IGF2-AS, HOXB3, PHF7, DAPK3,
LILRB3, KRT3, PSD, PRMT7, POLH, HIGD1B, LILRA3, CHRNB2, ITPKC, ERCC2, VRTN, ACP2, PAOX, GPR37L1, SLC39A1, CENPO, AGER, DES, PDZD7, GPR137, ZFTRAF1, KYAT3, OXT, TUBA8, GUCA1B,
BCORL1, HUNK, AURKAIP1, CD1C, DDX50, KCNQ3, LIPE, CAMLG, ARL4D, C8orf44, NRDC, GNL1, TCN1, NSMF, RABL6, TMPRSS5, TONSL, PRSS22, ADRA2C, THAP3, ST14, CDH15, DSC2, DHRS11, SIK2,
GJB1, TMSB4Y, ATP7B, DOK4, TUT1, PHLDB1, TRPM4, ZNF205, BUD23, SRI, GLP1R, FNDC4, MBOAT2, RAP2A, CRYGD, SCN2B, TMEM160, ADGRB1, SLC18A3, NFKBIA, TNFRSF14, MPI, THTPA, MYL10, SLC10A3,
KIF1C, LMTK1, PCDHB12, FLT4, TSR3, UCP3, P2RX3, MAP4, SPEF1, GEMIN7, RASSF7, WFDC8, SASH1, TCF15, LILRA4, CDK18, AGPAT2, POLL, NOP14-AS1, KIF3A, POM121, LRRC20, SAMD14, TRAFD1, NDUFS7,
ELAVL3, EPHA4, HS1BP3, PICK1, AKAP4, KLHL27, SPAG16, TUBA4B, MEOX1, TMEM62, UGCG, PRMT1, CCDC85B, MATN1, TUSC2, PUS3, SIGLEC5, PRY, HIF3A, MAVS, CLDN9, EEF1AKMT2, MTF2, ADA, AVPI1,
NDUFA3, MIR124-1HG, GIPC1, RFX2, FLRT2, CAMK1, SOBP, ARPC1B, LRRC42, P2RY14, ADGRF1, EMD, DCUN1D2, KCTD17, GPX3, MORN1, TMEM9B, IKZF4, PSMB10, RRAS, ASCL1, WIPI1, PRRG1, ZFHX2, CUZD1,
RUNDC3A, ACVR2A, CEBPE, SLC35C1, PLPPR3, CLDN1, H2BC12, DYRK1B, KCNH4, TJP3, UNC93B1, GJA4, RPS21, CRLF1, P3H3, HNF1B, SPIDR, PHKG2, ASAH1, SLC6A11, ACTB, TFPT, CPTP, IMPDH2, POU2F2,
R3HCC1, MPZL1, TRMT61A, FOXJ1, IL3RA, NDUFV1, RNF170, FZR1, CDKN2D, ZNF592, RND1, B4GALT7, STX11, SEMA3B, SPON1, ITPA, PEX16, HTR3A, ROM1, AAMP, CUEDC2, SPAG8, IGSF9B, PPA1, YBX2,
CCDC69, GHSR, PCDHGA9, MVD, USP19, TRIM37, ARF5, CLDN16, BTBD1, ZSCAN2, AOC4P, MKRN3, GDPD2, CELA2A, CORO1B, PTGIR, ZNF124, RNF126P1, PCBP3, SIDT2, DPT, TOP6BL, POLD2, PRSS1, PRKCB,
SLC37A1, ZFP36L2, IBA57

Gene list: BRD-K04969760
